# Cell-essential genes in SJSA-1

Organism: Homo sapiens
Source: BioGRID ORCS
Library: Human CRISPR Library v.1.1 (CRISPRn, knockout, Cas9)
Format: Pool, negative selection
Genes scored: 17995
Analysis: BAGEL
Hit criterion: Score.1 (Bayes Factor) > 0.0
Study: Behan FM (2019), PMID 30971826

Genes with a Scaled Bayesian Factor (BF) greater than 0 were identified as fitness genes (hits) for this cell line in this CRISPR screen. The modified BAGEL analysis computed gene-level BFs by the sgRNAs by averaging them instead of summing them. A 5% FDR threshold was used.

Hits (1915):
CDIPT, PABPC1, ETFRF1, DDOST, ARCN1, DHPS, NUS1, SMC5, TUBGCP6, CENPK, MED30, URB2, METAP1, ORC4, PGD, SUPT16H, CDC23, SUPT6H, POLE, PSMD3, MCM6, PPP4C, TSR1, UTP15, SMC4,
RPL27, NELFCD, ACTR6, NUP155, SMC1A, RPL18, PRAMEF6, TTI1, EIF3D, RPL10, ACTR1A, RBBP5, AK6, NAPA, HSCB, EIF5A, YRDC, HCFC1, TAF10, NUP133, PSMD12, CPSF1, HAUS5, WDHD1, MED4,
CHAF1B, RPS5, VPS28, DDX52, AFG2B, RFC2, PPIL2, PSMC4, POLD2, EPRS1, TOMM22, SLU7, RBM14, PRPF8, POLR3C, CCNL1, PWP2, NOP56, LONP1, TIMM23, CTDP1, ATR, PSMG2, TOP3A, PSMD2,
EIF3E, TUBB, RNGTT, KANSL2, SPC25, RPN1, HAUS4, NOL9, ISG20L2, ALG1L1P, RPAP1, POLR1B, PES1, ILF3, EIF3CL, RPP30, TRMT5, GRPEL1, ABT1, EIF3M, KPNB1, PDRG1, EIF3C, RPP38, PRPF31,
PRMT1, LUC7L3, DYNLRB1, RPLP1, APPL2, MCM2, SLC35B1, GUK1, NAA38, PSMD11, RPL37, ZPR1, SMC3, CLNS1A, PSMB2, RPL19, RCL1, GBF1, TEX10, MFAP1, RBX1, FCF1, DDX18, HYPK, XRN2,
UPF2, GABPA, RACK1, GINS1, TIMM13, RBBP4, POLR2F, NPAT, NOL6, EEF2, PSMA4, UXT, SSRP1, RPLP0, PRPF4, EIF6, LSM7, XAB2, USP39, COPB2, PSMA5, SNW1, ORC6, CHEK1, TARS1,
MIS12, RPA1, INTS9, TBC1D3F, STX5, GINS4, HAUS6, WDR77, BCAS2, PNO1, GTF2E2, UTP11, SF3A3, POP5, EXOSC6, NCAPG, IGBP1, MTREX, XRCC6, SPCS3, ARMC7, TRNT1, SNUPN, RRS1, PCF11,
TICRR, PDCD11, MED28, PRELID3B, KIN, HAL, CCNA2, GTF2A2, CCT8, CCNK, RPLP2, RPL7, RPL6, RPL5, RPL38, RPL37A, RPL36A, RPL36, RPL34, RPL32, RPL31, RPL30, RPL3, RPL27A, RPL26,
RPL24, RPL23A, RPL23, RPL21, RPL18A, RPL17, RPL15, RPL13, RPL12, RPL11, RPL10A, RPF2, RPA3, RHEB, RGPD6, RFC5, RCC1, RBM19, RANGAP1, RAN, RAE1, QARS1, PUF60, PSMG4, PSMC6,
PSMC2, PSMB3, PSMA7, PSMA6, PSMA2, PSMA1, PRPF38A, PRIM1, PRELID1, PPWD1, PPA1, POP1, POLR3H, POLR3B, POLR3A, POLR2L, POLR2K, POLR2B, POLR2A, POLR1E, POLD1, PMPCB, PMF1, PLK1, PLGLB2,
PHF5A, PHB2, PHB1, PGK1, PCNA, PAK1IP1, PAFAH1B1, OSGEP, LTO1, OGT, NUTF2, NUP88, NUF2, NUBP1, NOP58, NIFK, SNU13, NEDD8, NCBP2, NCBP1, NAT10, CIAO3, NAA50, MPHOSPH10, MED6,
MDN1, MCM7, MAK16, LYRM4, LSM5, LSM3, LSM2, LRR1, LETM1, LCE1E, LAS1L, KIF23, KIF11, KAT8, IMP3, HSPE1, HSPD1, HSPA9, HSPA8, H2BC15, H2BC7, H2BC3, HEATR1, HAUS3, GTPBP4,
GTF3C5, GTF2E1, GPX4, GPN2, GPN1, GINS2, GGPS1, GAPDH, FAU, FARSB, CIAO2B, FAM86B1, ESPL1, ERH, ELAC2, EIF4E, EIF3I, EIF3F, EIF3B, EIF3A, EIF2S3, EIF2B5, EIF2B2, EEF1A1, DTL,
DKC1, DHX33, DHX15, DHDDS, DDX56, DDX54, DDX49, DDX47, DDB1, DCTN3, DBR1, DARS1, DAD1, CTCF, CSE1L, CRNKL1, INTS11, CPSF3, CPSF2, COPS5, CNOT3, CLP1, UTP4, CHMP4B, CHMP2A,
CDT1, CDK9, CDK7, CDK1, TSLIG1, CDC7, YARS1, CDC27, WEE1, CDC16, WDR75, CCT6A, WDR74, CCT3, WDR43, BUB3, WDR33, BRF2, WDR18, BIRC5, BUD23, BCL2L2-PABPN1, VCP, BANF1, VARS1,
AURKB, USP17L5, ARL2, UBTF, ARF4, UBL5, ANAPC4, UBE2I, ANAPC10, UBA52, ALG2, U2AF1, ALG1, POLR1F, ALDOA, TUBGCP4, ACTL6A, TUBG1, ABCE1, TRMT112, ABCB7, TRIAP1, AARS1, TP53RK, TOP2A,
TONSL, TIMM9, TIMM10, THOC2, TBL3, TBCB, TAF6, TAF1C, SSU72, SRSF7, SRSF3, SRSF2, SRP54, SRP19, SPCS2, SPC24, SOD1, SNRPG, SNRPF, SNRPE, SNRPD3, SNRPD2, SNRPD1, SNRPA1, SNRNP25,
SMU1, SF3B5, SF3B3, SF3B6, SF1, SEC61G, SEC13, SBDS, SARS1, SACM1L, RUVBL2, RTF2, RSL24D1, RSL1D1, RRN3, RRM1, RPSA, RPS8, RPS7, RPS6, RPS4X, RPS3, RPS29, RPS28, RPS27A,
RPS23, RPS21, RPS20, RPS19, RPS18, RPS16, RPS15A, RPS15, RPS14, RPS12, RPS11, RPP25L, RPP21, SNAPC3, POLR2C, MED11, GPKOW, CARS1, ACTR10, MED31, NPIPA5, PSMB4, EXOSC3, MAD2L1, NUP93,
NARS1, ERCC3, MED14, POMP, TANGO6, SF3B4, CHCHD4, EIF4A3, WDR73, TRAPPC8, SS18L2, POP4, LTA4H, NVL, HNRNPL, UFD1, NSF, TCP1, PSMC3, NOP16, PSMB6, ANAPC1, TTC27, SF3B2, POLR2D,
NGDN, VPS25, RPL7L1, PLK4, NSMCE2, TRAPPC3, EIF1, HNRNPK, RINT1, PPP1R12A, MRTO4, SAP30BP, NIP7, ATXN10, EIF4A1, RPS10, RPL35A, RPL4, GOSR2, CENPM, BYSL, RAD51, H2AC14, TRAPPC1, NCAPD2,
TOPBP1, PLRG1, ZNHIT2, UTP20, HJURP, MYC, HINFP, SYMPK, AATF, PPP1R8, SUPT5H, UBR4, COPS6, FNTB, NUMA1, PRPF19, EXOSC2, DMAP1, PSMB5, RBBP8, PAM16, TAF1A, LSM11, POLR1H, PMPCA,
PREB, POLR2H, AQR, AFG3L2, AIFM1, COPZ1, RBMX, DYNC1I2, TXNL4B, TRMT61A, NOB1, CEBPZ, SRSF1, PSMB7, NSL1, RRP7A, TPX2, FBL, PPP1R10, PSMD6, EXOSC8, CCND1, ILF2, DDX20, TPI1,
NKAP, SRBD1, CCNH, FBXO5, RPS13, HNRNPH1, THOC1, PPIL4, NUP85, RRP15, FAM50A, EIF3J, BRIX1, SDAD1, NCAPG2, ANAPC2, PSMG3, NAA15, HAUS7, POLR2E, ANAPC5, PPP1R7, DIMT1, DCTN6, WDR12,
PPP1R11, COPA, INTS4, BOP1, UTP25, UPF1, GARS1, DHX37, RMP24, CDC20, SMC6, TBCD, MCM5, RIOK2, SRCAP, TSR2, RABGGTA, NOL7, TNPO3, DONSON, OPA1, ZNF605, TAF1B, GTF2B, GTF3C1,
NDOR1, USPL1, EXOSC4, CDC5L, DNAJC11, HMGA2, TELO2, RIOK1, COPB1, EFL1, PRC1, TINF2, COPS8, WDR3, RPA2, TIMM29, BRF1, NOP14, FIP1L1, ZC3H8, PRPF38B, KARS1, TUBA1B, NSA2, SNRNP27,
SPDL1, RBM17, FDX2, POLR3F, NUP160, ZCCHC9, SAMM50, EXOSC9, SETD1A, WDR82, PDCD7, CWC22, LSM10, SKA1, PRMT5, UBE2M, POLD3, LSG1, MTOR, PFDN2, DDX21, CDC45, PFDN6, PKM, IMP4,
CDC37, DNAJA3, RRP1, ECD, AAMP, WDR70, FBXO42, RACGAP1, RPL14, CDC73, MMS19, POP7, TTC4, TBCA, PMF1-BGLAP, ELOB, EXOSC7, GTF3C4, POLR2G, ARIH1, CINP, USP5, RFC4, SF3B1, UBE3B,
LSM4, RPAP2, SLC39A7, TXN, RPL8, RBBP6, CDC26, UBA1, MTBP, METTL16, LSM6, NRDE2, GEMIN4, PNN, U2AF2, THOC7, AURKA, NOP10, NELFA, GEMIN8, TUBGCP2, RPP14, BRD4, SRP9, VRK1,
XRCC5, NUDT21, NAA20, NEDD1, INTS2, GNL3, SAE1, NRAS, ELP3, NOL10, ELP1, BMS1, PTPMT1, UFC1, PRPF40A, DHX16, RTCB, HTATSF1, EIF2B4, CKAP5, SNAPC5, COPS2, GINS3, GSPT1, TFIP11,
THG1L, DDX59, NPLOC4, IPO7, NUBP2, PFDN5, NOPCHAP1, MEPCE, GRWD1, MYBBP1A, UTP18, CHORDC1, SRPRA, PABPN1, DUT, EIF5B, NUDCD3, NUP62, POLR1C, RFC3, CDC42, DDX51, PCBP1, TOMM40, NOP2,
TRMT6, CIAPIN1, CSTF3, TUBA1C, CRCP, GEMIN5, FXN, RRM2, PSMD7, SDE2, DNAAF10, PWP1, TAF13, SNAPC4, SPRTN, CDS2, NHP2, CFAP298, RMP64, EIF2B3, RPS2, INTS7, SNRPB, MED27, MIS18BP1,
LARS1, MED20, TTC1, PPAN, MED21, POLR1A, MRE11, RPAIN, SNRNP70, ZNF574, TIMELESS, HAUS1, TPR, SNRPC, ORC5, DPH3, CTU1, RRP9, SHOC2, PSMB1, EFTUD2, CCT2, MED26, GTF2H2C, UTP6,
THAP1, RNF4, GTF3A, RPL7A, CDC6, RNF113A, PRPF18, TTF1, CDK11A, POLR2I, LTV1, YBX1, SRFBP1, TRAPPC11, WDR36, CIAO1, NCAPD3, EIF2S1, PPP2R3C, ELOC, RARS1, TOP1, ORC1, PSMD13, RAC1,
POLA2, NOC2L, RNMT, CUL3, CCT7, NMD3, GPS1, VPS13D, RBM25, FNTA, CDC123, NLE1, MMS22L, EIF1AD, GEMIN6, DDX10, ELP6, BCCIP, NSMCE4A, EXOC3, INTS1, TXNL4A, SEM1, CEP192, RPL35,
RPS9, URB1, UBA5, COPE, RPS19BP1, PSMD14, TTK, RPS24, NRBP1, WARS1, SRPRB, FARSA, ALG11, COPS4, NOC4L, URI1, PSMD4, PRPF6, TPRKB, TRAPPC5, CENPN, TUT1, PPP2R1A, SKP1, YJU2,
DSN1, SRP68, SPOUT1, RABGGTB, PPP1CB, NAE1, ETF1, NRF1, MAGOH, ORC3, PCID2, NOL12, NPM1, PRDM10, USP9X, GTF2A1, GTF2H2, CHAF1A, SCFD1, PSMA3, DNAJC9, METTL14, AKIRIN2, TAF1, GTF3C2,
ACIN1, GNL2, RAD51C, TUBGCP5, KIF4A, INTS3, STX18, MCM3, AFG2A, H2BC13, ZNF207, POLA1, HARS1, SENP6, NSMCE3, DYNC1H1, THOC3, SMNDC1, CENPW, HMGCR, SSB, PGGT1B, EIF1AX, MCRS1, TGS1,
BUD13, HAUS8, AIRIM, NCAPH2, SRRT, H2BC9, UTP14A, INTS8, ELP2, NUP43, PKMYT1, IER3IP1, BET1, U2SURP, GNB1L, H2BC4, EIF5, TMEM242, NUP214, BRAT1, FSAF1, SAP18, HSF1, GTF2H4, RPL13A,
WDR25, ESF1, RNF20, UBA3, COPS3, SEPSECS, GPI, ADAT3, RPF1, TTI2, TSEN34, NSMCE1, TERF1, AHCTF1, TAF12, ZNG1A, GFER, DHX8, KNL1, ALG14, TIPIN, DHX38, SNRNP35, IARS2, NELFB,
SYF2, SRSF11, ANKLE2, ZNF830, ZNHIT3, PSMC1, SF3A2, POLR3E, NOM1, BUD31, FAM32A, NUDC, MCM4, KRR1, TMEM167A, SF3A1, TCOF1, DNAJC17, EBNA1BP2, SFPQ, NUCLEOLIN, RPP40, ELP5, SEH1L, YAE1,
AASDHPPT, CLSPN, GTF2F1, MFN2, MPHOSPH6, ZNF335, PSMD1, PRCC, PSMG1, CAPZB, RAD17, INCENP, TSEN54, METAP2, TIMM22, ACTR8, DDX27, TRAPPC2, HEATR3, PGAM4, THOC5, TRRAP, CUL2, DDX24, NOP9,
NUP205, RPE, NAA25, NDC80, SMC2, TAF7, NIPBL, ZC3H18, CTR9, ICE1, SMG6, VCY, RNPC3, SGO1, WDR55, DHX9, DR1, CDK4, GABPB1, PAXBP1, MRPL45, TSG101, ARGLU1, SRP14, IMMT,
GTF3C3, KRTAP5-6, RFT1, SKA3, ESS2, IFITM3, ABCF1, SNAPC1, SASS6, CRLS1, GEMIN7, SMG5, VIRMA, RBM42, PELO, CRCT1, NUP54, UBE2C, UFL1, OSBP, CWF19L2, TAF2, PDPK1, SIN3A, MTIF2,
H2AC16, HNRNPC, DDX23, DPAGT1, PAF1, CCDC6, CHERP, ZBTB17, DCTN5, DNAJC8, RNF103-CHMP3, MZT1, USP15, DNLZ, MOB4, DDX41, ATAD5, MRPL34, WDR5, EXOSC5, RPL22, TSEN2, BPTF, C19orf53, CCT4,
LAGE3, CENPL, EIF2S2, UFM1, RPN2, STIL, POTEM, ACTR2, SMG1, IGF1R, TUBGCP3, ZNF431, NOLC1, PPRC1, NOP53, BDP1, H2AB1, MED7, CDIN1, ATP6V1D, CCT5, EIF4G1, CENPH, URM1, RMI1,
ZNG1C, LARP1, EEF1B2, CENPE, ZNHIT6, MASTL, MSTO1, POLR3D, INO80, HMGCS1, RBM39, HNRNPU, NOC3L, POLR3K, DCTN1, TAF8, PSTK, GOLT1B, DDX55, UBE2S, SNAPC2, PPIA, SUGT1, CTU2, CTNNBL1,
CXXC1, NUP35, BTBD10, RFC1, DGCR8, RPAP3, EIF3K, RPTOR, CCDC59, GTF2H1, PELP1, ALG13, HUWE1, RBMX2, PISD, H2AC15, TAF5, CMTR1, TRAIP, CENPA, SHQ1, THAP11, TAMM41, GLE1, VHL,
NAA10, RTEL1, GOLGA6A, HNRNPM, SKA2, 729574, PARN, YEATS2, RTF1, KRT1, ANAPC15, NDC1, YY1, CCDC86, TBCE, NXF1, RBM48, TMA16, RAD1, NACA, ZNF143, SKIC8, TAF1D, RHOQ, DTYMK,
LCE2A, ALYREF, CCDC12, OIP5, TAFAZZIN, CENPC, LIN52, NFYC, DDX11, KANSL1, RBM28, IPO9, H3-4, RRP36, MAPK1, TRIM49D1, CCDC174, RAMAC, ANAPC11, VEZT, ZC3H13, MCM3AP, SON, PYROXD1, CSTF1,
WBP11, PRAC1, MCM10, TAF3, ENO1, ATRIP, SUDS3, PNKP, TOMM20, RPL28, SMARCA5, MNAT1, CENPT, UBB, MRGBP, CHMP7, ATP5MG, ZBTB35, NAF1, TIMM50, PTBP1, ZZZ3, CACTIN, POLE2, UFSP2,
ATP6V1F, NUFIP1, NFYB, EXOSC10, KRTAP21-1, ODR4, H2AC6, CENPI, HSPA5, SFSWAP, LCE1F, FIS1, ZNF407, MYH9, KDM8, RBM8A, EHMT2, CDCA8, PPP1CA, H2AZ1, PITRM1, KCMF1, CARS2, MOCS3, POTEG,
SRRM1, BTF3, NUP107, SLC9B1, KRT81, ISY1-RAB43, CUL1, WDR46, PRP4K, H2AC17, ATP6V1A, RTRAF, ZBTB11, SIGLEC11, H3C14, GMPPB, E4F1, RAD21, IARS1, EWSR1, DIS3, SNRPA, PNISR, TBCC, MAT2A,
GPN3, UBA2, IFNL2, ERCC6-PGBD3, DHX36, RABL2A, MARS1, ZCRB1, ACTG1, WAPL, GGTLC2, ISCU, POTEI, H2BC11, H3C13, ZNF236, PLA2G10, MED10, RPRD1B, NUP58, UBE2NL, H3C1, COPG1, SGO2, NASP,
PFDN1, SLBP, INTS10, LCE2B, SOFU1, PRPF3, VCX2, TMA7, MDM2, UTP3, POLR1D, VPS72, RANBP2, VBP1, MRPS14, MCMBP, VPS35, SVBP, WDR4, CNOT7, LCE1A, WNK1, WAC, FTSJ3, ATP2A2,
BRAP, POLRMT, ZNF492, HYOU1, PRR13, THAP12, KRTAP9-4, CDC40, USP7, USP10, BANP, EIF2B1, ELP4, GAR1, PTK2, SUPT4H1, EEFSEC, NUP50, MAP1LC3B, LCE2D, LCE2C, COX19, AGAP6, SPDYE1, ATP6V1G1,
IPO11, DNTTIP2, DENR, CHD4, KRTAP5-1, GNL3L, ZMAT5, LENG8, IK, AMBRA1, MAX, CDK12, YTHDC1, NDUFAB1, SNRNP200, UBAP1, RGPD2, CHMP6, DBF4, YEATS4, DNM2, IPO13, KDM2A, RTTN, TSC22D2,
HSP90B1, TSEN15, ZNHIT1, NOL11, PGAM1, UBE2D3, MED29, ANO3, CFDP1, BARD1, SNF8, PPIE, NKAPD1, RNPS1, XPO1, NR2C2AP, NFS1, CSNK1A1, NUP98, TRIP13, SRSF10, DDX46, SNRNP48, NUP153, CTC1,
COX17, NBAS, MRPL48, SART1, LMO7DN, LAMTOR3, DROSHA, KRTAP12-4, EEF1G, PSMD8, TARDBP, RASA4, SBNO1, C1D, STK3, ERCC2, SNIP1, LIN9, INO80B, NCAPH, EIF3L, INTS5, CDK2, IRS2, UPK3BL1,
CIAO2A, BNIP1, TUBG2, OTOP1, DDRGK1, CWC25, CEACAM6, OSTC, BUB1B, GGTLC1, USP37, RUVBL1, SEC16A, NELFE, ACSL4, MYO1G, KIF18A, H2BC17, YIPF5, ZNF593, WBP1, PTMS, CCER1, DOHH, STT3A,
H2AB3, PCNP, EIF5AL1, BRI3BP, DDX1, CD3D, UBE2L3, SSX2, ESCO2, ITGAV, MTFMT, ARPC2, VPS41, SMG7, CPSF4, PCYT1A, BTAF1, ARPP19, SCYL1, CSTA, TRIM37, SUB1, SSX4, WWTR1, PTPN23,
VDAC2, H2BC8, THAP5, C2orf76, HAUS2, MAGED4, PCDHGA1, DSCR4, LGI1, FAM91A1, EEF2KMT, ZNRD2, SEC61B, ALKBH3, HK2, NACA2, H2BC21, DRD5, HSP90AB1, ZC3H3, USP17L10, ZNF468, MBTD1, NFYA, CCAR1,
CELSR2, AKR1B15, TOR1AIP2, PPA2, OXA1L, ACTB, MED17, DNAJA1, RBM7, H2BC18, R3HDM1, ACTR3, PSG4, LDHAL6B, RPL36AL, SLC41A2, RBM22, ATOSA, COX20, XPOT, DCLRE1B, MRPL36, AVIL, CDCA5, SFTA2,
CTAG1B, XRCC2, CCDC82, COX6A1, CDAN1, PPP1R2, MPHOSPH8, FNBP4, EXOC4, SUGP1, NDUFC2-KCTD14, FCGR1BP, ADCK2, NDUFB6, FDXR, KRTAP5-3, ATP5PD, PAPOLA, DUXA, CTNNBIP1, BACC1, UBR5, RGS13, ATP5F1C, ENDOG,
H2AC12, RNF40, H2BC5, KRTAP5-8, SRF, F8A3, SRSF6, NIT2, SLX4, DCTN2, DAP3, CKS2, MAGEA9B, GCN1, TEFM, AP1G1, COX7B, SLC25A5, UBE2D4, MRPS21, MRPL27, ZNF227, YME1L1, PAIP1, HNRNPA1L2,
CYP39A1, PDPR, OLA1, GTF2F2, ATP6V1B2, CYP27B1, H2AC7, SRP72, DCLK2, HDAC3, LSM12, MVK, ADAT2, SPRR2G, GLRX3, AKR1C4, PLA2G7, SPRR1B, DSG4, KDSR, BAZ1B, DDX6, PTP4A1, GNAQ, LSM14A,
ANLN, IFTAP, PREPL, MYL12A, YJU2B, ATP6V1E1, CNOT2, ADRM1, GPATCH1, RIF1, VPS18, POLR1G, BNIP3, CCDC107, ZNF273, POT1, METTL3, PDSS1, TIMM44, CHMP3, ARHGAP11A, GMNN, PHLDA2, H2AC11, DGCR6,
SYS1, RNF212B, ATP6V1C1, PTTG1, NDUFB3, PNPT1, RRAGA, KRT8, EGR2, KRTAP4-11, DUSP12, SLIT2, KDM1A, SELENOW, PFN1, SEC63, TSPAN31, PRKRIP1, TAF4, EFR3A, EXOC1, UQCRH, ZNF285, BAG4, MRPL43,
HEPN1, PARP11, DNAJC30, GTF2H3, METTL15, TIGD4, IDI1, LIG1, PRKRA, CDK17, MED18, YWHAZ, TFAM, SUPV3L1, RAD50, BMPR1A, KAT6A, FUNDC1, SPG21, BLOC1S6, GSTA5, GAK, ZMAT2, BRCA2, AMY2A,
SEC11A, RANBP3, HIBCH, TIMCC, MTAP, APIP, ZNF320, MDGA2, KLRC2, ZNF98, KIFBP, MDH2, DOLPP1, ISY1, ORC2, CRKL, EIF1AY, KRT86, ZFC3H1, SEC61A1, SMARCE1, H2BC6, NCOA4, PI4KA, FAM133B,
ZSCAN10, EOLA1, MIMS1, SERBP1, SLC7A6OS, ACAP2, NAA30, PTMA, TRA2A, ZNF181, HSPA13, GOT2, HMGA1, GLMN, TLN1, YPEL5, ZNF559, CMPK1, LILRA6, KCNJ9, HBE1, BCLAF1, ATL2, KRTAP19-6, SPEF2,
CCZ1B, CYCS, UBE2V1, MTERF2, NDUFB9, PEAR1, FAM167A, RNF8, MAGEA12, TMEM119, RAB28, ERVW-1, PRDX2, TCEAL3, MRPL17, HSPE1-MOB4, CCDC9, CYP3A43, ZNF85, PTTG2, CCNYL1, HIGD1A, TUBB2B, SLC25A41, CD48,
TMEM184C, PSMF1, PIGC, ZNF614, ARFGEF1, DNAL4, LIMS1, ZNF578, MRPL39, CT83, RDM1, COXFA4, PRDX3, UGT2B15, SCARB2, ZNF486, KRTAP4-6, KRTAP4-2, BMI1, HMGN2, FAHD2B, MRPL37, PIK3CA, WTAP, MRPS12,
H2AC25, TMEM236, CTDNEP1, TNNC2, MPZL3, DAXX, FAM25A, C9orf78, HBS1L, SNAPIN, TADA2A, ING3, AP1S2, H2AJ, BRPF1, PPIAL4G, RBM4, MATR3, ZNF479, GCSH, YARS2, ZW10, INSL4, ERI1, HAPSTR1,
REM1, TNP1, KCNH5, PTP4A2, EXT2, ZNF780A, DHFR2, GON4L, CHCHD3, USP36, SLC25A38, HMGB3, LCE5A, PRDM16, C1QBP, LARP4, INS, FAAP24, H3C2, CRIPTO, YKT6, TAF11, KAT5, EFHD2, FAM86C1P,
TEX19, PDCL3, EIF4B, CCNT2, H4C2, KRT76, ANKRD65, NDUFA8, UBE2F, AP2M1, ZNF44, PHGR1, RCN1, WDR83, ALOX5, PAPPA, ZNF501, MIS18A, SPCS1, CPAP, NUCB2, MED8, CLDND2, SKP2, SCGB1C1,
MLST8, ARMC5, CBX3, ARHGEF38, CCDC43, AP2S1, PIM1, FOXK1, ENHO, BHLHE22, TTC39B, ATP6V0D1, CPSF6, DEFB129, NT5DC1

Cells: SJSA-1 (Osteosarcoma Cell Line)
Setup: Timecourse, 14 Days
Phenotype: cell proliferation
